Gene set: Tomivosertib_NCI-H661
Species: Homo sapiens
Database: Harmonizome dataset Tahoe Therapeutics Tahoe 100M Perturbation Atlas
Description: Tomivosertib perturbation in NCI-H661 cell line (Tahoe Therapeutics)
Set type: drug perturbation
Association: gene-drug perturbation associations by differential expression of gene following drug perturbation
Measurement: gene expression by RNA-seq

Increased expression (100):
- HDAC9 (histone deacetylase 9)
- CDH10 (cadherin 10)
- SEMA3C (semaphorin 3C)
- DDIT4 (DNA damage inducible transcript 4)
- ANKRD33B (ankyrin repeat domain 33B)
- ZEB2 (zinc finger E-box binding homeobox 2)
- PGAP1 (post-GPI attachment to proteins inositol deacylase 1)
- NFKBIA (NFKB inhibitor alpha)
- COL5A2 (collagen type V alpha 2 chain)
- FOXP2 (forkhead box P2)
- HIVEP2 (HIVEP zinc finger 2)
- GPHN (gephyrin)
- RPS2 (ribosomal protein S2)
- CDC73 (cell division cycle 73)
- BZW1 (basic leucine zipper and W2 domains 1)
- USP53 (ubiquitin specific peptidase 53)
- KMT2C (lysine methyltransferase 2C)
- RPS6KC1 (ribosomal protein S6 kinase C1)
- LRP12 (LDL receptor related protein 12)
- HSP90AB1 (heat shock protein 90 alpha family class B member 1)
- JUN (Jun proto-oncogene, AP-1 transcription factor subunit)
- MBOAT2 (membrane bound glycerophospholipid O-acyltransferase 2)
- BHLHE40 (basic helix-loop-helix family member e40)
- TCEA1 (transcription elongation factor A1)
- CITED2 (Cbp/p300 interacting transactivator with ED-rich tail 2)
- SF3B1 (splicing factor 3b subunit 1)
- DSCAM (DS cell adhesion molecule)
- NALF1 (NALCN channel auxiliary factor 1)
- INTS6 (integrator complex subunit 6)
- NOTCH2 (notch receptor 2)
- TAF1D (TATA-box binding protein associated factor, RNA polymerase I subunit D)
- NCKAP1 (NCK associated protein 1)
- RAPGEF2 (Rap guanine nucleotide exchange factor 2)
- DENND4C (DENN domain containing 4C)
- HNRNPC (heterogeneous nuclear ribonucleoprotein C)
- BRD2 (bromodomain containing 2)
- PCDH18 (protocadherin 18)
- ZNF146 (zinc finger protein 146)
- SCAF11 (SR-related CTD associated factor 11)
- SEC31A (SEC31 homolog A, COPII component)
- HSPA9 (heat shock protein family A (Hsp70) member 9)
- ZFP36 (ZFP36 zinc finger CCCH-type)
- ASPH (aspartate beta-hydroxylase)
- HBP1 (HMG-box transcription factor 1)
- SYDE2 (synapse defective Rho GTPase homolog 2)
- IWS1 (interacts with SUPT6H, CTD assembly factor 1)
- RB1 (RB transcriptional corepressor 1)
- SLC2A3 (solute carrier family 2 member 3)
- FNDC3A (fibronectin type III domain containing 3A)
- SUCO (SUN domain containing ossification factor)
- ZC3HAV1 (zinc finger CCCH-type containing, antiviral 1)
- ACAP2 (ArfGAP with coiled-coil, ankyrin repeat and PH domains 2)
- TTC28 (tetratricopeptide repeat domain 28)
- IFRD1 (interferon related developmental regulator 1)
- NKTR (natural killer cell triggering receptor)
- GOLGB1 (golgin B1)
- KMT2E (lysine methyltransferase 2E (inactive))
- BBX (BBX high mobility group box domain containing)
- RIGI (RNA sensor RIG-I)
- CGAS (cyclic GMP-AMP synthase)
- PDLIM5 (PDZ and LIM domain 5)
- RABGEF1 (RAB guanine nucleotide exchange factor 1)
- ANKIB1 (ankyrin repeat and IBR domain containing 1)
- FMNL2 (formin like 2)
- PCCA (propionyl-CoA carboxylase subunit alpha)
- PM20D1 (peptidase M20 domain containing 1)
- TRPM7 (transient receptor potential cation channel subfamily M member 7)
- SNAPC1 (small nuclear RNA activating complex polypeptide 1)
- FBXL2 (F-box and leucine rich repeat protein 2)
- ANO6 (anoctamin 6)
- HSP90AA1 (heat shock protein 90 alpha family class A member 1)
- TMEM131 (transmembrane protein 131)
- DNAJC10 (DnaJ heat shock protein family (Hsp40) member C10)
- RCOR3 (REST corepressor 3)
- INPP4B (inositol polyphosphate-4-phosphatase type II B)
- UBN2 (ubinuclein 2)
- BIRC3 (baculoviral IAP repeat containing 3)
- RCOR1 (REST corepressor 1)
- ATP2B4 (ATPase plasma membrane Ca2+ transporting 4)
- CCNYL1 (cyclin Y like 1)
- KPNA1 (karyopherin subunit alpha 1)
- OGA (O-GlcNAcase)
- LMO7 (LIM domain 7)
- RAD21 (RAD21 cohesin complex component)
- SMAD4 (SMAD family member 4)
- ZSWIM6 (zinc finger SWIM-type containing 6)
- HSPA4L (heat shock protein family A (Hsp70) member 4 like)
- TEAD1 (TEA domain transcription factor 1)
- USP9X (ubiquitin specific peptidase 9 X-linked)
- DYRK1A (dual specificity tyrosine phosphorylation regulated kinase 1A)
- AGTPBP1 (ATP/GTP binding carboxypeptidase 1)
- RSRC2 (arginine and serine rich coiled-coil 2)
- SECISBP2L (SECIS binding protein 2 like)
- ERBIN (erbb2 interacting protein)
- SUZ12 (SUZ12 polycomb repressive complex 2 subunit)
- EIF3E (eukaryotic translation initiation factor 3 subunit E)
- ERC1 (ELKS/RAB6-interacting/CAST family member 1)
- GLS2 (glutaminase 2)
- EFNA5 (ephrin A5)
- ARHGAP5 (Rho GTPase activating protein 5)

Decreased expression (100):
- VIM (vimentin)
- TMSB10 (thymosin beta 10)
- PTMA (prothymosin alpha)
- PABPC1 (poly(A) binding protein cytoplasmic 1)
- RPS16 (ribosomal protein S16)
- COL11A1 (collagen type XI alpha 1 chain)
- CADM2 (cell adhesion molecule 2)
- IMMP2L (inner mitochondrial membrane peptidase subunit 2)
- GAPDH (glyceraldehyde-3-phosphate dehydrogenase)
- RPLP1 (ribosomal protein lateral stalk subunit P1)
- CTNNA2 (catenin alpha 2)
- PFN1 (profilin 1)
- ERBB4 (erb-b2 receptor tyrosine kinase 4)
- CENPF (centromere protein F)
- NUCKS1 (nuclear casein kinase and cyclin dependent kinase substrate 1)
- RPL35A (ribosomal protein L35a)
- HMGB1 (high mobility group box 1)
- ACTG1 (actin gamma 1)
- GPC3 (glypican 3)
- ZFAND3 (zinc finger AN1-type containing 3)
- BACH2 (BACH transcriptional regulator 2)
- CTNNA3 (catenin alpha 3)
- TOP2A (DNA topoisomerase II alpha)
- RPL11 (ribosomal protein L11)
- TMSB4X (thymosin beta 4 X-linked)
- CNRIP1 (cannabinoid receptor interacting protein 1)
- RPL23 (ribosomal protein L23)
- MDK (midkine)
- RPS19 (ribosomal protein S19)
- ARL6IP1 (ARL6 interacting reticulophagy regulator 1)
- RAI1 (retinoic acid induced 1)
- TPT1 (tumor protein, translationally-controlled 1)
- RPL5 (ribosomal protein L5)
- MYL12B (myosin light chain 12B)
- KHDRBS1 (KH RNA binding domain containing, signal transduction associated 1)
- ITGAV (integrin subunit alpha V)
- H3-3B (H3.3 histone B)
- CALR (calreticulin)
- MARCKS (myristoylated alanine rich protein kinase C substrate)
- RPS21 (ribosomal protein S21)
- G2E3 (G2/M-phase specific E3 ubiquitin protein ligase)
- HS3ST5 (heparan sulfate-glucosamine 3-sulfotransferase 5)
- RPS6 (ribosomal protein S6)
- WSB1 (WD repeat and SOCS box containing 1)
- ITGB1 (integrin subunit beta 1)
- KPNB1 (karyopherin subunit beta 1)
- HSP90B1 (heat shock protein 90 beta family member 1)
- PARD3B (par-3 family cell polarity regulator beta)
- RPS8 (ribosomal protein S8)
- RPL32 (ribosomal protein L32)
- THBS1 (thrombospondin 1)
- RTN4 (reticulon 4)
- BMPR2 (bone morphogenetic protein receptor type 2)
- S100A9 (S100 calcium binding protein A9)
- RPLP2 (ribosomal protein lateral stalk subunit P2)
- YBX1 (Y-box binding protein 1)
- TENM3 (teneurin transmembrane protein 3)
- RPL19 (ribosomal protein L19)
- COL1A2 (collagen type I alpha 2 chain)
- HNRNPH1 (heterogeneous nuclear ribonucleoprotein H1)
- HCN1 (hyperpolarization activated cyclic nucleotide gated potassium channel 1)
- DEK (DEK proto-oncogene)
- S100A10 (S100 calcium binding protein A10)
- HSPA5 (heat shock protein family A (Hsp70) member 5)
- RPL36A (ribosomal protein L36a)
- PRRC2C (proline rich coiled-coil 2C)
- GNAS (GNAS complex locus)
- MAP4 (microtubule associated protein 4)
- RPL12 (ribosomal protein L12)
- RPL34 (ribosomal protein L34)
- FBL (fibrillarin rRNA 2'-O-methyltransferase)
- ATP5F1B (ATP synthase F1 subunit beta)
- PPDPF (pancreatic progenitor cell differentiation and proliferation factor)
- ACTN4 (actinin alpha 4)
- HSPB1 (heat shock protein family B (small) member 1)
- PHIP (PHIP subunit of CUL4-Ring ligase complex)
- HNRNPU (heterogeneous nuclear ribonucleoprotein U)
- NRG1 (neuregulin 1)
- CALM3 (calmodulin 3)
- HNRNPD (heterogeneous nuclear ribonucleoprotein D)
- IGF1R (insulin like growth factor 1 receptor)
- ADGRV1 (adhesion G protein-coupled receptor V1)
- MKI67 (marker of proliferation Ki-67)
- HMGB2 (high mobility group box 2)
- AHNAK (AHNAK nucleoprotein)
- SIPA1L3 (signal induced proliferation associated 1 like 3)
- RPL8 (ribosomal protein L8)
- SERF2 (small EDRK-rich factor 2)
- PCBP2 (poly(rC) binding protein 2)
- SLIT2 (slit guidance ligand 2)
- RPL21 (ribosomal protein L21)
- ARHGAP15 (Rho GTPase activating protein 15)
- HNRNPA2B1 (heterogeneous nuclear ribonucleoprotein A2/B1)
- RPL36 (ribosomal protein L36)
- EMP1 (epithelial membrane protein 1)
- PLPP1 (phospholipid phosphatase 1)
- PSMA7 (proteasome 20S subunit alpha 7)
- EIF3K (eukaryotic translation initiation factor 3 subunit K)
- SF3B2 (splicing factor 3b subunit 2)
- COTL1 (coactosin like F-actin binding protein 1)
